CPC001 HCC515 24H-jnj 10191584 maleate-10.0
Homo sapiens, Enrichr library LINCS L1000 Chem Pert

Set type: genes differentially expressed after treatment with a drug or compound
Resource: https://clue.io/

Up-regulated or higher (151):
SUB1, KCNF1, CXCR5, NRIP3, ITGB1BP1, RELB, INPP5B, CAPRIN1, TBC1D1, TAPBPL, ABHD6, BRD3OS, GTPBP8, FOXM1, HUNK, TAFAZZIN, COPS7B, CPOX, POGLUT2, MOG, APMAP, PRPF18, H2BC8, NRG1, NFIB,
NPY, TIMP3, PRR14, CPD, RPAIN, ABCB6, NPRL3, PSG3, UGDH, FSD1, NR4A2, AHCYL2, TAX1BP1, BAZ2A, KCNJ13, ZNF10, LGR4, PTPRF, KCND3, NPR1, OSBPL7, ADGRG1, BMP3, HMBS, CAD,
CLCNKB, AMPH, KRT31, GAPDH, CWC25, CCDC30, IER3, NPAS2, GNG5, LMX1B, KCNJ14, CEP76, FGFR4, SULT1E1, INF2, ZNF33B, YME1L1, ITGA4, NT5C, MMP2, CCND2, KATNA1, CTSE, NOX1, MARS1,
TM4SF1, IGHMBP2, KARS1, WNT6, ACD, P2RY13, PRDM16, IGHM, UCP3, CD4, SOS2, CAST, MAB21L1, HTR5A, PRKX, MPP3, NCAPD2, CYP2E1, KLHL9, PRKG1, LAMC3, SNX11, BICD2, NEUROD6, GOLT1B,
AOX1, NRP2, NPM1, LIMCH1, SYT11, LMO4, JAG2, PTMA, ITPR1, RTN3, HLA-DRA, HUS1, IFNA14, RPL28, NPM3, ARSD, IMPG1, LSM14A, NTRK2, TPI1, DBP, MAGI1, PRR16, TBX10, MPZL1,
TADA3, TM9SF1, FERMT2, BCAR3, DENND1B, MAP7D3, DEFB1, NRXN2, EI24, DUSP7, RRN3P1, IFT81, TM6SF1, MDN1, LY75, TJAP1, MOCS2, APOOL, MEAK7, TCP10L3, TOMM34, PATJ, NASP, PPP6R1, EPHX2,
DBI

Down-regulated or lower (61):
ABCF3 ABHD2 ABHD5 ADAM28 ADAMTS7 ADM AKR1C1 ALDH3B1 AP1M2 APEH APOA1 AQP1 ARHGAP35 ATP2C1 ATP5PO ATP6V1D ATXN7L1 BEX4 C1orf159 C1orf21 CALCB CALU CAP2 CAPZB CASP2
CAV2 CCDC40 CD47 CD6 CELSR3 CENPM CENPS CEP83 CETN3 CLDN7 CLEC4M COL10A1 CREBBP CSTF1 CYLD DCPS DEPDC1 DICER1 EGR4 ERBB3 ERG GNAI2 GNB5 GOLGB1 HADHB
IGFBP2 KDELR2 NOLC1 OXLD1 SLC35F6 SPX TMEM267 TNFRSF21 YJU2 ZNF862 ZNF91
